# A4GALT

Organism: Homo sapiens
Source: CM4AI KOLF21J CRISPRi Gene Perturbation Atlas, Harmonizome

Up-regulated genes (247):
ABCA10, ACVRL1, ACY3, ADAMTS15, ADORA2B, ADPRS, AMER2, AMIGO3, ANKRD53, AOC1, APBB1IP, ARGFX, ARHGAP30, ARHGDIA, ASCL5, ATP2B3, BCO1, BDKRB1, BTK, C11orf58, C5orf46, C6orf118, C8orf89, C9orf43, CABP4,
CACNA1F, CACNA1S, CACNA2D4, CACNG3, CAMK2B, CAPN14, CCDC152, CCDC177, CCER2, CCL5, CD28, CES4A, CFAP161, CFHR4, CGB2, CLEC18B, CLEC2L, CLEC4A, CLGN, COMP, COX11, COX7A1, CPA4, CPXM1, CRISP1,
CSDE1, CSNK2A3, CTF1, CXorf38, CYP3A4, DAD1, DAO, DAXX, DCLK3, DEFB135, DGKE, DISP1, DMTN, DNAJB13, DPM2, DRC1, DRD2, DTNA, DUSP10, EFCC1, EIF4E1B, ENHO, ENKUR, ENO2, EXOC3L1,
FABP12, FAM120C, FCRLB, FGF11, FGF16, FNDC1, FOLR1, FOXD4L5, FRMD1, FUT3, GAD1, GADL1, GAL, GALNT15, GALNTL5, GAPDHS, GARIN1A, GBP6, GDI2, GJA9, GM2A, GOLGA6A, GOLGA6B, GPR149, GPR150,
GRXCR1, GSTT2, HAMP, HES4, HPX, IER3, IL17B, INPP4A, IRX3, ITGB2, KCNIP3, KCNT1, LAMB4, LAX1, LCN1, LCN12, LDLRAD4, LDOC1, LHX2, LINGO2, LOC122539214, LOC124902436, LRG1, LRRN4CL, LTA,
LY6L, MAJIN, MAP3K7CL, MAPK8IP2, MLLT3, MOK, MPL, MS4A7, MUC20, MYH13, MZB1, NANOGNB, NANOS2, NANS, NAPB, NDUFA12, NECTIN4, NFAM1, NMUR1, NOL7, NOTCH2NLR, NRGN, NTN5, OOEP, OOSP3,
OR51I2, OR9H1, ORM2, OSBP2, OSBPL7, P2RX1, PACS1, PANK2, PCDH8, PCDHGB4, PCIF1, PCM1, PDCD1LG2, PEX19, PHACTR2, PHACTR3, PHOX2A, PITPNM3, PITX3, POU4F1, POU4F2, PPP1R3E, PPP2R5D, PRM1, PRRT4,
PRSS55, PSG3, PTCRA, PTGDR2, PTP4A1, PXDNL, QRFP, RAI1, RASGRF2, RAX, RBM27, RCAN1, RCVRN, RERGL, RHOJ, RIPK3, ROM1, RSPH4A, S100A13, S100G, SCNN1D, SERPINA5, SERPINB3, SERTM1, SFTA2,
SH2D7, SHISA3, SIGLEC1, SIRPG, SLC10A4, SLC40A1, SLITRK3, SMIM22, SMIM45, SPAG6, SPATA25, SPATS1, SPMIP10, SPRR1B, SRCAP, SYCE2, TAF7L, TAL2, TEFM, TEKT1, TEKT5, TIMD4, TMEM139, TMEM167A, TMEM184A,
TMEM238L, TMEM82, TMIGD2, TRPV3, TSPAN18, TSPAN32, TTBK1, TTC9B, USH1G, USH2A, VSIG10L2, VWA7, WFDC6, XPNPEP2, ZBED6, ZFP69B, ZIM2, ZMYND15, ZNF345, ZNF527, ZNF557, ZNF569
